Organism: Rattus norvegicus
Source: Enrichr library DrugMatrix
Set type: genes differentially expressed in rat or human cells and tissues after a compound
Resource: https://ntp.niehs.nih.gov/drugmatrix/

Up-regulated or higher (310):
Aadat, Abhd14a, Abhd14b, Acaa1b, Acadl, Acox1, Acss2, Acy1, Adam15, Adss2, Agpat1, Agxt2, Aifm1, Akr1b1, Aldh6a1, Amfr, Anapc2, Anapc5, Anp32a, Anpep, Anxa5, Arhgap8, Arrdc1, Atp5f1c, Atp5mc3,
Atp6v0e2, Atp6v1c1, Baat, Bach1, Bgn, Bmp4, Bri3, Bsg, Bsnd, Btbd2, Bzw1, C17h6orf62-ps1, C7h8orf82, Capn1, Cbx6, Ccdc47, Ccni, Cct2, Cd74, Cdip1, Cdk19, Cdv3l1, Churc1, Cisd1, Cisd3,
Clcnka, Cldn7, Clk2, Clp1, Cndp1, Cnot8, Cnpy3, Coa5, Col4a5, Copz1, Cox17, Cp, Crat, Cryz, Csde1, Ctdsp1, Cth, Ctsh, Cuta, Cx3cl1, Cxcl12, Cxxc5, Cyb5a, Cycs, Cyp4a8,
D2hgdh, Dcn, Dhrs1, Dpp4, Dsp, Dstn, Dync1li2, Dynll1, Echdc2, Echs1, Eci3, Eef1b2, Eef1g, Egf, Eif3g, Eif3h, Emc10, Emc3, Entpd4, Epcam, Ephx2, Eps8, Etfb, Eva1b, F5,
Fam20c, Fbxw5, Fhl1, Fmo3, Folr1, Fst, Fth1, G0s2, Gabarap, Galm, Gamt, Gatm, Gclc, Gclm, Ggh, Glul, Gnb1, Gpm6a, Grhpr, Gss, Gstm1, Gsta3, Gstp1, Gstt3, Haao, Hand1,
Hbs1l, Hdac6, Higd2a, Hmgn1, Hnmt, Hnrnpk, Hoga1, Hpgd, Hpn, Hsbp1, Hspa8, Iah1, Id3, Inmt, Isg20l1, Isyna1, Itm2c, Jade1, Kansl2, Kcna2, Khk, Kiaa1191, Kifc1, Klc2, Kmt2b,
Kti12, Lactb2, Lad1, Lamp2, Larp4b, Ldhb, Ldhd, Lgals3bp, Lhpp, LOC685548, Lrp2, Lrpap1, Lyplal1, Mag, Map2k5, Mat2b, Mbd3, Mecom, Med25, Mesd, Mgat4b, Mgp, Mif, Mpnd, Mrfap1,
Mrps18b, Msrb1, Mtch2, Ncbp1, Ndufa3, Ndufaf8, Ndufb11, Ndufb7, Ndufs2, Nedd4, Nherf1, Nipsnap1, Nit1, Nme3, Npm1, Nptxr, Nr0b2, Nr1d2, Nudt4, Nupr1, Odc1, Osgin1, P4hb, Papss2, Pbld1,
Pck1, Pcolce, Pcsk7, Pecr, Pfdn2, Pgrmc1, Pkig, Plau, Ppp1ca, Ppp1r18, Ppp2ca, Ppp2r1b, Prelid1, Prkar2a, Prlr, Prss8, Psma4, Psmd13, Psmd3, Psmd4, Psme4, Psmg1, Pth2r, Pts, Pttg1ip,
Puf60, Pyroxd2, Rab11b, Rab29, Rab5a, Rab6a, Rabl6, Rad23b, Rarres2, Rbpms2, Retsat, RGD1561181, Rhoa, Rmnd5a, Rnf10, Rnf5, Rpl21, Rpl23, Rpl29, Rpl6, Rps15, Rps8, Rpsa, Rraga, RT1-Da,
S100a4, Sat2, Sdhb, Septin4, Serf2, Serping1, Sert1, Sft2d2, Slc22a12, Slc22a2, Slc25a10, Slc25a30, Slc2a5, Slc3a1, Slc6a18, Slc7a9, Slco1a8, Slco4a1, Snn, Snx3, Sparc, Spats2, Spp1, Sptbn1, Srsf5,
Stard10, Stmp1, Suclg1, Sult1c2a, Dst, Sumo3, Sypl1, Tacr1, Taldo1, Tcp1, Tff3, Tgoln2, Thada, Thnsl2, Tle5, Tln1, Tmbim6, Tmed10, Tmed9, Tmem50a, Tmlhe, Tns1, Tollip, Tprg1l, Tubb4b,
Txn1, Ube2r2, Ubqln1, Ubqln4, Unc5a, Upb1, Wbp2, Ypel3, Zbtb7a

Down-regulated or lower (290):
Abca2, Abhd17c, Acaa2, Acadm, Acsm2, Acta2, Actr10, Adh1c, Adora3, Auh, Ahcy, Akr1a1, Akr7a3, Akt1, Alas2, Ankrd10, Ankrd13c, Anxa1, Apcs, Apoe, Armc10, Arpin, Atp1b1, Atp2b1, Atp5f1a,
Atp5f1d, Atp5mc1, Atp5po, Atp6ap2, Atp6v1f, B3galnt1, Babam2, Banf1, Bex3, Bkgd, Bmal1, Bola1, Btg2, C1qbp, C20h6orf136, Calm2, Camk1, Ccn2, Cd63, Cdc5l, Cebpd, Cela1, Ces1c, Ciao2b, Cib1,
Cidea, Clk4, Clns1a, Clpx, Cltrn, Col18a1, Cops2, Cops4, Cox5a, Cox7b, Cpeb4, Cybc1, Cyp2e1, Dao, Dcxr, Ddc, Ddit4l, Defb1, Depp1, Dgkg, Diaph1, Dnajc15, Dnpep, Dpp7, Dram2,
Echdc1, Eef2, Enpep, Erlin1, Etf1, Fads1, Fahd2a, Fam120a, Fbln5, Fech, Flna, Fmc1, Fos, G6pc1, Gadd45a, Gal, Gc, Ghdc, Glod5, Gprc5c, Gpx3, Grpel1, Gsta2, Hao2, Herpud1,
Hexa, HIAT1, Hif1a, Hmga2, Hnrnpm, Hrg, Hspa4, Ibsp, Ifrd1, Ift38, Igfbp3, Igfbp5, Inhbe, Irf2bpl, Jun, Kank1, Kdelr2, Klc1, L3hypdh, Lage3, Lamp1, Ldha, Ldhal1, Lgalsl, Lmcd1,
LOC690109, Ltbp4, Macroh2a1, Maf, Mmp14, Mmp2, Mpc1, Mpst, Mrpl28, Mrpl41, Mrpl42, Mrpl53, Mrps23, Mrps33, Mrps7, Mtarc2, Mtmr10, Mxd4, Nae1, Nat8f3, Ndrg1, Ndufa5, Ndufb8, Ndufv2, Nedd4l,
Nedd8, Nlgn2, Nlrp6, Nme2, Nrep, Numb, Os9, Osbpl9, Pabir1, Pah, Papolb, Park7, Parp16, Pcbp1, Pccb, Pdcd6ip, Pdia3, Per1, Pfdn5, Pgam1, Pgcka1, Pgk1, Pitpnb, Pitrm1, Pklr,
Plpbp, Plpp3, Pmpca, Pnrc1, Pop5, Popdc2, Ppfibp1, Ppp1cb, Ppp1r1a, Prdx2, Prodh2, Prph, Psma5, Psma6, Psmb7, Psph, Ptcd3, Ptgds, PTHR1, Rab17, Rack1, Raly, Ran, Ranbp1, Rbis,
Rbp1, RGD1564906, RGD1565157, Rida, Rin2, Rnf128, Rnf7, Rpl10, Rpl32, Rps10, Rps17, Rps19, Rps20, Rps6, S100a16, Samm50, Scn4a, Sdcbp, Selenof, Selenop, Sephs2, Sgta, Shmt2, Skap2, Slc16a1,
Slc22a1, Slc25a25, Slc25a3, Slc25a4, Slc25a45, Slc31a2, Slc3a2, Slc4a4, Slc6a8, Slc7a12, Snrnp27, Snrpb, Sod1, Sorbs1, Sostdc1, Spp2, Srsf11, St3gal5, St3gal6, Stt3b, Sub1, Swi5, Tagln, Tagln2, Tbc1d10a,
Tgm2, Thap4, Timm10, Tmed7, Tmem14c, Tmem183a, Tmem222, Tmem252, Tmpo, Tnfsf13, Trappc13, Trim35, Tsc22d1, Tsc22d3, Tsku, Tspan12, Tspan3, Tuba1b, Txndc15, Txnip, Tyrobp, Uap1l1, Uba2, Ubl3, Ucp1,
Ugdh, Uqcc2, Urod, Use1, Usp3, Vegfa, Vmp1, Vps25, Vps51, Washc3, Xylb, Zdhhc16, Zfand6, Zfp36, Zfp36l1

Set: Hydroquinone-800 mg/kg in CMC-Rat-Kidney-5d
